BRD-K95760042_2512-0754_MCF7_6.0_h_10.0_um
Homo sapiens, Harmonizome dataset LINCS L1000 CMAP Signatures of Differentially Expressed Genes for Small Molecules

Set type: small molecule perturbation
Association: gene-small molecule associations by differential expression of gene following small molecule perturbation
Measurement: gene expression by L1000 assay

Increased expression (43):
CYP4B1, PRG2, ALB, GAGE3, KCNJ16, CCL20, GSDME, RFNG, DEFA4, IL7R, FEZ1, HES1, SCGB1D2, PSD3, PDE4B, DKK3, FGB, JCHAIN, FGG, SERPINA1, NTS, SPOCK1, NTRK2, 1060P11.3, IGL,
ARMCX2, TIPARP, VAMP1, BHLHE41, SRGN, IGF2BP3, KCNJ2, CCR7, PEG10, CLC, DTX4, CRABP1, VTCN1, DLK1, CXCL11, PRAME, ALOX5, KCNMA1

Decreased expression (21):
- TBC1D9 (TBC1 domain family member 9)
- TFF1 (trefoil factor 1)
- TSPAN13 (tetraspanin 13)
- TARBP1 (tRNA guanosine 2 -O-methyltransferase TARBP1)
- EIF1AY (eukaryotic translation initiation factor 1A Y-linked)
- PHACTR2 (phosphatase and actin regulator 2)
- DDX3Y (DEAD-box helicase 3 Y-linked)
- AGR2 (anterior gradient 2, protein disulphide isomerase family member)
- SERPINA3 (serpin family A member 3)
- PODXL (podocalyxin like)
- EFNB2 (ephrin B2)
- MAP7 (microtubule associated protein 7)
- UBE2S (ubiquitin conjugating enzyme E2 S)
- TENT5A (terminal nucleotidyltransferase 5A)
- IFITM3 (interferon induced transmembrane protein 3)
- EVL (Enah/Vasp-like)
- NR2F2 (nuclear receptor subfamily 2 group F member 2)
- C1S (complement C1s)
- COL3A1 (collagen type III alpha 1 chain)
- HOOK2 (hook microtubule tethering protein 2)
- SLC39A6 (solute carrier family 39 member 6)
